Organism: Homo sapiens
Source: Enrichr library LINCS L1000 Chem Pert
Set type: genes differentially expressed after treatment with a drug or compound
Resource: https://clue.io/

Up-regulated or higher (14):
ADCK2, ALOX5AP, AOX1, CFLAR, DDR2, DLGAP2, DNAJB4, ERG, ITCH, KPNB1, NR3C1, NRF1, PAX8, RAD50

Down-regulated or lower (28):
ABI2 ABR ALG12 ARHGAP26 ATF1 BBIP1 CD3E CD40 CD68 CDC14B CDC16 CHN2 CHUK CST6 FZD1 GABRG2 GATA2 GUCY1A2 HNRNPH3 HTR3A ID2 PLA2G15 PTBP2 RUVBL1 SLC35B1
SLC5A6 TBPL1 TRAM2

Gene list: CPC004 PC3 24H-sib 1893-10.0
